Organism: Homo sapiens
Source: Enrichr library RummaGEO DrugPerturbations 2025
Set type: genes differentially expressed after treatment with a drug or compound
Resource: https://rummageo.com/

Up-regulated or higher (944):
IDH1, CYB5R1, S100A10, CLDN9, CDKN2D, GNG12, TP53I3, GTF3C1, RIOX1, SRP14, PHGDH, TMEM129, EIF4E3, TNFRSF12A, ANKRD13A, PKM, SYNC, NT5DC1, ALDH5A1, TMBIM4, ESRP2, HIP1R, ASPH, DNASE2, PAQR4,
DNAJB2, UBA1, TP53BP2, FGFR2, TUBA1A, RHOBTB3, MBTPS1, CNOT12, TJP3, HSD17B4, PARP4, ATP6AP1, ENSA, MLEC, ZGPAT, VANGL1, PGM2, MOAP1, PCYT2, KTN1, GPC1, MGAT4A, TMEM50A, ARPC1B, DYNLL2,
RAB11FIP3, PSTPIP2, SCAMP2, DGKQ, ATP6V1B2, PDZK1IP1, OS9, TAX1BP3, RNF103, GCLM, MPND, STAT3, REEP6, SPATA2L, AHNAK2, NUDT14, CES4A, TTC7A, SMIM3, STXBP5, SLIT2, SELENOS, PDE4DIP, AFAP1L2, PSMC6,
TTYH3, BTBD1, TUBB6, GANAB, RAB26, IGSF8, PSMB9, KLHL42, HGSNAT, CACFD1, CHCHD7, IFNAR2, SH3GL1, DAPK3, ABHD12, MINPP1, EIF4G2, CELSR2, ZDHHC3, MALSU1, AP1B1, ITGB1BP1, SLC17A5, GIPC1, ITPR2,
ABI2, CAMKK2, LFNG, FKBP5, HSPG2, CTNNA1, DHCR7, PPP3CA, CXCL16, ITM2C, TUBB3, OSBPL1A, SLC25A11, PTPRF, EIF2AK4, PDPK1, MPP7, TMEM184B, H2AC4, ACOX1, BLVRA, SLC1A3, TINAGL1, VPS39, ISYNA1,
MRTFA, TP53INP2, TMEM132B, C2orf68, MGAT4B, TGFBRAP1, TXNRD1, PFKL, TMEM107, RWDD2A, MEGF8, SMARCD2, FNBP1, GPS2, SH3PXD2B, IFNGR1, SYTL2, DHX30, PPP6R1, MOV10, SNRPN, EMC10, SMARCC2, ANOS1, OPN3,
AMOT, DHX40, SLC38A10, ADI1, H2BC5, MSRB2, SUCLA2, LEMD2, PIP5K1C, TSPAN9, VPS72, PROM2, TSR2, SMPD1, ERBB2, PKIA, PRKCA, NATD1, TWSG1, ABHD16A, H2BC12, TBC1D10A, GAREM1, IMPA1, ABCD3,
SPATS2L, DOP1B, DAB2IP, CD68, ARL8A, CCM2, CRIM1, DYNC1I2, DDAH1, SLC45A4, ARF3, EIF4E2, ATP7A, GABARAPL2, ERV3-1, FUCA1, SERTAD1, RBM10, PSEN2, SOD1, UNC45A, PTAFR, PINK1, CRTC1, SDF4,
PDHB, SQOR, PLEKHH1, YIPF5, ACOT7, TMEM106C, NFKB2, TRIP12, MYO1E, ALOX15B, SCYL2, RRBP1, HEXIM1, DNAJB1, COL4A1, ORMDL2, MOGAT1, LRIG1, ATXN1, SGPP2, DUSP14, PLXNB2, GLCE, PCCB, NDUFB11,
TAF10, TAOK3, PET117, QSOX1, ORMDL3, CORO2A, MCRIP1, RDH10, GPX1, CRYL1, BSDC1, PCGF5, HMGN2, CALHM5, GDE1, BCAS4, CMTM4, TNKS2, MT1E, TOP2B, ALDH1L1, MXD4, FGFR1, PIGS, CTSA,
NCLN, RAB4B, MSANTD3-TMEFF1, GPR27, GSR, MYOF, CCNG2, PSMD1, ABCC3, NFKBIA, CLPTM1, GNPTG, PBXIP1, SYNGAP1, NUMA1, UBE2H, SEC24C, RHBDD2, SLU7, EAF1, COBL, TNFAIP1, FBXL17, STX3, RAB7B,
TBC1D22A, ADIRF, JMY, FZD8, IL17RC, CYTH2, TAGLN2, HDHD3, PSMD2, SDC4, BORCS6, LLGL2, AAMP, CALCOCO1, SLC25A1, SLC43A2, DAG1, GTF2I, ENDOD1, RAB43, FAM234A, CYFIP1, TRIM56, ARHGEF40, ABAT,
WIPI1, SATB1, GALNT2, HMGCR, ZNRF1, YIPF6, TDRKH, LONP2, SLC41A2, FZD5, EPHA2, DGAT1, SNX2, PAPSS1, COMMD3, FSTL1, DMRTC2, SFXN3, TNK2, BAIAP2, USP9X, PLIN3, ADGRG6, PNRC1, CLU,
TMEM14B, DYNC1LI2, PPP2R5A, IDS, NDUFA12, DDOST, ZSWIM4, ACAA1, RAB5B, MYL12B, TSPAN14, ATP6AP2, P4HA2, TGFB1, CDPF1, ACTR1A, VNN2, CHPF, DBN1, NPDC1, BASP1, CERCAM, INA, ACP2, DAPP1,
ZNF664, IFI30, TGFBR2, ACTR1B, KHNYN, RPAP3, KIAA0040, AGRN, COMMD5, NOL7, C11orf58, TRAPPC3, HERC1, CALM1, AKT2, CXCL1, TNFAIP8, ELOF1, ZMIZ2, EMC3, SH3GLB2, NAGA, SERPINE1, DNAJB11, DENR,
TM7SF2, TAOK2, VPS4A, BRD2, ST14, PLCXD2, QPCT, KCTD5, RHOC, MTCH1, VAMP8, GRB2, PPP1R16A, MXRA7, MYO5C, LDAF1, GSN, GYS1, TMEM132A, INPP5K, RRAS, SNPH, FADS2, CCND3, IER3,
RHOBTB2, MANEAL, HMOX2, DPYSL3, DCAF6, H3-3B, ZFAND6, SYNPO, PCYOX1, PPP2CB, FAM110C, SPRED2, TCAF1, PACSIN2, FOXO4, NDUFB6, LPCAT3, HSPA1B, CROT, TATDN2, AKTIP, OLR1, VCP, PIK3R3, LRRC56,
PTPN1, DTWD2, WIPI2, STK10, ATP9A, MRFAP1, ITGA3, SLC9D1, RETSAT, FOXO3, SLC7A8, ERCC3, RPS6KA6, FAM89B, MRPL14, SEC14L2, SH3BP5L, ANXA2, WDR48, TRNP1, ABR, DLG5, TSPAN17, DPP3, TBCB,
OGA, INSIG1, ROGDI, PARD3, ACADVL, PXDN, DDR1, TUBB4B, MTOR, CALM3, DCAF11, PSENEN, BAHD1, CPNE3, HLA-E, GNG13, MORN2, ARHGEF11, KLK5, PDLIM2, ASAP3, APPBP2, ZCRB1, NRBP1, VPS41,
CCL20, SH3BP5, POLR2L, GM2A, MARVELD3, ZBED2, NRXN3, FYCO1, FHOD1, TMED9, OGDH, STARD5, UBN1, SLC6A4, RCAN2, LIPK, CDIPT, IRX2, MAN1A2, CREB3L4, PNPLA6, PARP1, PNKD, CEMIP2, TMEM8B,
CAPN2, XPR1, GPR108, PYGO2, KATNIP, TRIM2, WBP1, SLC25A12, C1orf105, EHD1, AMFR, MAN2B1, ZC3H12A, TPRG1L, CTSZ, ABHD15, MYO1D, MFSD6, LYPLA2, ALCAM, CARHSP1, TMEM245, FAM177A1, LIF, MMP15,
TMEM59, HID1, KCNC4, MAPK11, AP2S1, ARID3C, H4C15, AP2M1, EMP2, UBR3, C6orf62, ILDR1, LRPAP1, SFMBT1, MATN2, CHMP4B, ADGRA3, TP53I13, DSG2, NUP133, TRAF4, HOXC13, METRN, NKIRAS1, GALNT6,
DNM2, ID3, MAN2B2, PHLDA3, MYEF2, AKAP13, TMEM125, GABARAPL1, SARAF, HBEGF, JTB, MAPRE2, SEMA4F, WWC1, SZRD1, SPINT1, PIK3C2B, UBE2Z, PDPR, FBXO21, BRMS1L, MYO10, S100A7A, MRPS24, SEMA3D,
RETREG2, RIC8A, ITGB8, SEC22B, TRAPPC1, STX4, THRB, CHMP1B, H1-2, ARHGEF12, KIF1B, CD59, CD81, TMEM40, GRM2, NSFL1C, CDA, RANGAP1, HS6ST1, SLC66A2, ATP6V0D1, GLYAT, MAPRE3, ENPP4, CD82,
CHMP7, NADSYN1, PSMD3, MAP4K4, MIEF2, SAA2, GSKIP, KIF3B, NIPAL2, BCAM, TRAPPC9, RAB6B, CD47, FHL2, ANXA5, CD63, CAPN1, LAMTOR4, TOR1B, ANO6, HTATSF1, NACC2, MYL6, HHAT, ANXA8L1,
PIP4K2C, WASHC5, IRF2BPL, SPIRE2, TSPYL2, ATF6B, ZNF367, PTK2B, NPTN, SNX19, ATG2A, ATOSA, S1PR3, CDC42BPG, ZFTRAF1, TACSTD2, MRC2, JAK1, USP5, SYCP2, PEPD, GAL3ST3, APLP1, EFHD2, PFKP,
SAMD12, IL4R, ATP6V0E1, EGLN1, CORO1B, EXTL3, C19orf12, SPINT2, CHTF8, ERLEC1, SLC35F3, ABCF1, GNAQ, PSME1, PI4KA, CEP170B, GGT6, MFSD1, SNX14, ZNF329, CNNM2, MARCHF2, TAX1BP1, WDTC1, LOXL1,
CADPS, NT5C2, TBC1D9B, GGA2, AKT1, CPOX, S100A7, DNAJA1, RETREG1, NFE2L1, KLHL12, SGMS2, UBL4A, MED29, CSRP1, PTTG1IP, ATP5MC3, KCND3, FKBP3, BBS12, MTG1, FAM168B, SIPA1L1, VDR, RNF123,
NACC1, BTBD9, ARHGAP35, NDUFC2, RSPH3, PAG1, SHC1, SRGAP2, APMAP, CD151, PHETA1, H2BC4, NCBP2, JOSD1, DYNC1LI1, CFB, HLA-DQB2, SDR39U1, TEX2, INSIG2, WNT7B, FBXO3, CEP104, HSPA8, LAMC1,
SDC3, KAT2B, HR, DENND3, ARHGEF5, ILRUN, SELENON, GJA3, HIF1AN, EPCAM, SPTAN1, NDUFA1, PPP2R1A, CTNNB1, HOMER3, RELCH, ATP2B4, METAP2, DHX29, ARHGDIA, RNPEP, MAP2K3, PRMT2, SLC39A13, TUBB2A,
NDUFA2, IFT25, SUFU, ATP13A2, DHCR24, PHYH, CYFIP2, IKBKE, HBP1, HPCAL1, POLGARF, STIM2, FURIN, MMP24OS, KIF13B, CHMP1A, STAU2, TOM1, TSPAN13, MVP, DGCR2, PDXDC1, PRRC2A, COPRS, PEA15,
SH3YL1, GCLC, ALDH3A2, SCPEP1, TDRD7, TLE5, LAMTOR5, PHTF1, EGR1, SORT1, HLA-A, CREG1, NENF, TMEM9B, KIFBP, NPC1, VOPP1, GLDN, SNAPIN, CAVIN1, MMRN2, DYNLRB1, FUBP1, MRPL51, CCDC24,
PNPLA2, ANGPTL4, LSR, PPP1CA, NDFIP1, LZTS1, TNRC6A, CACHD1, OR11G2, ATP6V0E2, BRK1, OSBPL5, GLRB, ASAH1, TSPYL1, RNASET2, LRP10, MICOS10-NBL1, CHST11, SVIP, HOMER2, NTN1, PKP2, DCTN3, P4HTM,
EFR3B, LPGAT1, TINCR, RRM2B, CLIP2, SEPTIN9, MARK4, FAM8A1, HSP90AA1, DNAJB6, SEZ6L2, KCTD17, EIF4G1, PDZD2, RALB, ATP6V1A, NUDT9, CPA4, TSPAN1, RAB1B, DGCR6L, CTDSP1, TRIM62, BIRC3, PSMA7,
LMAN2, HSPA1A, APLP2, BCL2L1, BNIP3L, ZER1, MYH14, KCTD11, PIP4P2, TNIP1, CNGA1, AGPAT3, MAP3K11, ABCA3, EPHX1, NEO1, RABAC1, SASH1, ARHGEF3, KRT8, CHLSN, CTNNBIP1, AP1M2, ARL6IP5, ANXA1,
ATP6V0B, DYNLT1, AK3, GINM1, MAT2B, SCN3B, RTKN, RNGTT, RAP1A, FBXO2, EML5, NOMO1, GPX4, PGBD5, PLS1, PPP6R2, PIGQ, GNAI2, MPZL1, RALGAPA2, SLC48A1, DMXL2, TXNDC15, OCIAD2, DIP2C,
DBNL, TCF25, NAB2, ALAD, TMEM127, LASP1, SELENOK, RPS27L, PICK1, RAPGEF1, DOCK5, CREBL2, C2orf72, NIBAN2, CLSTN3, LEPROT, MAGI1, NUCB1, INTS8, RNF114, SHROOM3, CMC4, CCNDBP1, LMBR1, ZNF45,
SLC9A1, ST6GALNAC2, RANBP6, PLD3, LRP5, SURF4, B3GNT2, CSNK1D, FARP2, PTPN14, NECAP2, OSBP, USP47, COL18A1, PPP2R1B, DTX2, MANF, COL4A2, ITGB5

Down-regulated or lower (1393):
NFE2L2 PRKAB2 ANP32B DBNDD2 EIF2S1 ZC3HAV1L RPL23 ARL4A NUP42 SMIM30 ZPLD1 ELFN2 CBX5 NUF2 UBR4 NEK3 SLC17A7 CHTF18 AKR1C3 RBM12B PIGA SH2D2A KIF4A SLC15A4 VMA21
RBMX FLRT2 SREBF1 RPL22L1 SLC7A6 SHISAL2A ZNF827 TPM2 MTHFD1 RALA PTPN13 VPS35L ECT2 UGDH LGR5 DDX56 COX15 HAS3 NEMP2 ARL10 PCK2 THBD RPL18 PLEKHG5 GRB10
SHCBP1 WDR18 CCDC59 ARHGAP5 PIAS1 GTPBP4 EVC2 FBXL2 EIF3E TAF9 TOX4 INO80C CCDC91 BMX SYT7 IL1A VANGL2 ANKRD18B GK3 GRPEL2 PMF1-BGLAP PTMA SYNE4 SOCS1 KLF4
RBM15 TSR1 KRTAP2-3 CCDC51 MMP1 TAF1D GJA1 SRMS SMOC1 CDCA7 TRDMT1 NWD2 SESN2 MARK3 CHL1 TEF TANC2 CRYBG1 SMC6 SPRY2 ANXA3 PFKFB2 ACTR3C ULBP1 DNAJC15
ASNS CASP14 STIL ASS1 NAA80 XPNPEP3 TOP2A KIF23 HERPUD1 CLDN16 FAM216A MTRFR COL27A1 COXFA4L2 ARID5B TRIB3 IGSF11 MMS19 TNFRSF25 TROAP ATP8B2 MPZL2 TUBE1 PDXK KRT15
TCERG1 FBXW8 EEF1AKMT4 PTPRU RPS6KA2 QTRT2 IFRD2 CCDC18 SDK1 ECM2 SLC7A5 MELK GPCPD1 IL12RB2 KDELR3 USPL1 FOLR3 BAIAP2L2 LTB4R SLC22A3 MMACHC SGO2 FBN2 BNC1 LAD1
MTAP SERPINB7 C2CD4C ADAMTS15 HOXB1 HOXC5 MINK1 SERPINA3 ATXN2L ACTMAP IFI16 TRIM46 EEF1A1 TXNIP CDIP1 CENATAC ANKMY1 IGF2BP3 GALP TNPO2 PDCD1LG2 NRP2 NEURL1B FGF19 ATP8B3
SLC6A11 EFNB1 MT1M AMY2B COL16A1 RPS6KA4 PRODH MMP28 GPR15LG ZRANB3 SYT1 HJURP QKI LYAR CHD7 NCAPG ESPL1 KITLG CDC42EP1 CSPP1 FOXO1 NIBAN1 TMTC3 NUSAP1 CNOT6
POLR1B LETM1 MCTP1 IFRD1 CENPI LMO7 GEMIN4 SHMT2 USP25 AMMECR1 URB1 SYNPO2 TET2 KIF11 EREG PUM3 FASN DUSP8 KRT86 TP53AIP1 KIF18A ARHGAP19 FLRT3 NCOA7 DSG1
KRT7 NPIPA2 TMEM267 ICAM5 ARHGAP32 FOXM1 LOC102724560 VIPR1 PRSS23 STT3A NPM3 CNPY3 BZW2 ITPR3 ZNF85 TMSB4X SGO1 DNAJB5 ANKRD13B STBD1 AP1AR CREBRF CHCHD10 ZNF121 ADAMTS12
OBSCN TENT4A TPD52L1 CDYL ZNF773 HELZ JAG1 NUP93 ACY1 PCIF1 DENND2C CENPF SPATA6L SPOCD1 TNFSF10 NDUFAF2 EXPH5 LY6G5B AGPAT5 CDC42EP2 TGFB2 LIN9 YTHDC2 ZNF449 KRT6C
SLC19A1 NPIPA9 POLR3G HES4 HAX1 MAST4 PRSS21 B4GALNT2 PUM2 KIFC1 ZFX PLCH2 RPS3A HMGB2 ARHGEF19 NAMPT RPL7A OR2T6 MGME1 LDB2 TMEM106A ZSCAN12 ETS2 PER3 PPRC1
DDX18 RASAL2 KNSTRN PDLIM5 INCENP ZNF273 CFAP73 PRNP SLC1A4 PEX3 RPP25 MYBBP1A KCNJ5 ADAMTS1 CENPP PKD1 NUAK1 PMS2 NPM1 NID1 MOCOS SHISAL1 AKR1C2 MTSS2 PNPT1
OAF RBM28 TREM2 CLCA2 PES1 SUPT3H KRT81 GPT2 JDP2 KLF6 CDK5RAP2 C21orf91 SYT14 INO80 VEGFA MUC3B TIMP3 TFCP2L1 MLLT11 INPP5D OBSL1 PRDM1 SRPK1 NOLC1 OGT
RAET1E MAP3K20 MGLL NDRG1 COQ8A PA2G4 NOXRED1 RPSA KLF7 NDE1 DTWD1 SLC2A3 CTSV AMACR DOT1L TDRD3 KLF11 XBP1 RAB33B PLEKHG2 RPL3 GALNT5 SUPV3L1 APRT LYPD6B
TMEM18 SRRM1 MLH1 IFFO2 NAV2 SPDYE1 PM20D1 ESRP1 WDFY2 SGK1 TIMM44 ZNF326 LONP1 BRIX1 PPARGC1A TMEM69 LPAR6 PROC NTM WDR4 ZNF460 C1orf74 AKR1B10 CCNB1IP1 MGAM
CAPN3 NOB1 DNAJA4 USP36 CDC25B HMMR HOOK2 H2AZ1 KCP GTF2H3 ATF4 DPEP2 MICAL2 ETS1 POLR1A DYRK1A NALF2 KIF14 SRP72 KIF22 GLMN GCNT2 NOTCH1 NARS1 PSRC1
SPTBN1 PTMS CTF1 SLURP1 TDP1 SACK1C NSD1 NSMF ACTR3B MAK16 SLC16A1 ARHGAP11A KDM7A GPR18 QSER1 CSPG4 PWP1 ANK2 FGFR3 MTHFD1L RNASE7 BTF3L4 KARS1 FRA10AC1 ADM
NHSL1 MORF4L2 SPRR1B GPX8 EIF3D PNKD L3HYPDH SSR3 INTS6L NHERF2 DDX39A ALG13 ZNF419 PHGDH GTPBP2 SNX5 ANKEF1 TP53 POLR1E MTMR11 IL24 RPL14 DOC2B ZNF662 MAL2
VTN DNHD1 CKAP2L FMO3 PRR11 EIF3C GANC KDM1A NR1D1 DNAJB9 EEF2KMT BDH1 SLC6A9 PRDM5 PTPRZ1 TOMM20 PHETA2 S100PBP EIF4EBP1 CTPS1 CYP1A1 ENTR1 RCN1 SLC43A3 NAB1
TP63 B4GALT2 HAS2 SYTL1 PPP1R3C SULT1E1 TTK MSL2 TRMT5 AIF1L CEACAM19 HSPA13 HEATR1 IRAK4 DCLRE1B OSBP2 LDHB ASPN BRWD1 ZNF561 ALDH2 FCRL5 GFPT1 GSPT1 PAX5
COPB1 CD274 KIF21B BCLAF1 NLRC5 RAB3B SYNGAP1 ALKBH2 RSL24D1 TMEM175 NAA25 EIF2A CCDC150 PPP1R12B CDCA8 TTLL4 RAB40A ECM1 ANO9 KIF27 POSTN IL36R TTLL11 RBM26 NUPR1
LRIF1 PDPN NUP205 LIMS1 B4GALNT4 SPOPL AIMP1 CEP55 COL1A1 ZNF84 PMS1 DEPDC1 ALDH1L2 ZNF597 ALDH1B1 CD200R1 TSPAN4 KNTC1 ADARB1 TGFB1I1 TRIM65 KRT6B FEM1B FST RBBP4
ANGPTL8 HAPSTR1 TGM2 CEPT1 PLTP PAICS ANLN TNFAIP3 CDH17 MALL KANK4 GATD1 DIXDC1 E2F7 SMARCAD1 HES2 CARS1 DLX2 BTN3A3 LYST NEK2 PAQR5 SLC10A6 MN1 TTC17
UNC5B SLC29A1 SRGAP2 PIGV PAAF1 COBLL1 HSF2BP NUP155 EIF4B MRPL45 MARVELD2 ADSS2 BUB1 ZNF598 SIRT5 SACK1B NFIA PPP1R15B LY6D ZIM2 ING3 MRAP NUP153 ZFP92 TXLNG
SLC1A5 LARGE2 CYP2R1 NOP58 CYP2W1 OVCH2 PRPF4 COA7 SSRP1 TTYH2 MIPOL1 KLF5 SERPINB2 GOLGA8A CIART ZNF558 TANC1 RPL10A CYBRD1 ADRB2 HIVEP1 ALDH1A1 GJB2 SEMA4B NNMT
SERPINB1 CSRP2 SEC63 RPS7 EPHA4 ALG3 KCTD15 SPIN3 GARS1 ARTN DCBLD1 LRATD1 GART OR7C1 SNAI2 TMEM39A RAET1L RAI14 HSPD1 CHML PTHLH FBXO40 MMAB NFX1 CCDC122
P2RY1 XKR9 NRBF2 HRNR CCDC88B CEP57 CDH15 THBS2 MYO19 ADAMTSL4 PARPBP IVNS1ABP SERPINB5 RNF217 ADGRE5 PTPRH SLAIN2 SDAD1 ZNF146 RREB1 CENPA NUAK2 ANKRD36C DDX39B ZNF385A
NSUN4 HOOK1 TRIML2 DKC1 GJB6 XPOT KIF20A TTC39B RGS2 TARS1 KRT31 PYCR1 SERPINE2 NEFM TBC1D2 TEX10 FAN1 P3H2 FAM167A PLPP2 HADH HDGF PYDC1 TPX2 SLC35A4
KIAA1210 WDR43 SNRPA PPM1F RPF2 GDF6 MGA ATIC INTS13 TRIM17 WEE1 CCNL2 NRIP1 SERPINB3 PRPF38B ASB13 ZBTB16 MIMS1 UTP25 TSPO RGMA CAMK2N1 EXOSC8 BORA OR5P3
PPARGC1B KCTD7 TCF7L2 SPMIP6 FLNB RIN2 PADI1 BCL6 TENT2 FN1 SLC13A5 CFAP68 BRIP1 ERI2 ANKRD31 NOP14 CD86 KCTD9 ARL14EP KDM6A CDK1 DDX20 KDM5B NCBP2AS2 GSAP
RAB6A IL20RB FOLR2 GALNT14 HIF1A HSPB2 WDR12 WARS1 AKAP6 EXOSC2 RBMS2 RBCK1 ZNF705D IPO5 GABRE DUS3L LRIG2 EPGN GDF15 VIM AFAP1L1 MDM4 CYP20A1 SH2D5 AOPEP
KCNG1 PDPK1 PSPH PLA2G4A SLC75A1 NRSN2 TFAP4 PLS3 FYB1 THBS1 FGD1 NAGS GSTA4 FGFBP1 MTHFD2L NPIPB13 KCNH3 WDR45 MBNL1 CEBPG TRIM7 SEH1L NOL6 LRIG3 NRARP
CA2 AIG1 KIF26B BUB1B HSPA2 CDKN2B GBP6 MSH5 FTSJ1 CCNB2 SLC7A11 CEP63 PORCN LMNB1 APCDD1 TRPC3 OR2M3 CACNB1 MAF PRICKLE2 MEST SRSF8 TLCD3A CCDC191 ARMC6
SINHCAF RRAD RERG CPNE7 HIC1 MRPS18B AMDHD2 SH3BP1 NUP37 NAV1 MYLK DST CXCL14 PTP4A3 PABPC4 CCDC50 ZNF335 DUS2 ZNF398 GMPPA CYP4B1 KMT5A PLK4 MBNL2 MMP13
BRCA2 HSPA9 MTHFD2 VCAN UBE2Q2 TRERF1 NPRL2 LRPPRC CNOT9 PABPC1 FETUB AZIN2 ZNF518B GTSE1 CFAP20DC AHR DIRAS1 RHOBTB1 F2RL1 HOXD4 PPP3CC NRG1 GALE GOPC RIOX2
DYRK3 BIRC5 OPLAH HNRNPC THAP2 TOM1L1 FOXN2 ZNF41 CENPE PCSK1 SLC24A1 SLC38A2 ZNF77 SLC2A9 PNLIPRP3 GEN1 RPL34 KRT19 TACC3 CLMN JPH2 MTO1 TMEM141 POU2F2 ZNF219
USH1G PP2D1 IRS1 NDUFAF4 CKAP5 AIFM3 ZNF605 ANKZF1 RCCD1 ZBTB35 RAD18 MMP17 HYI SPINK6 LARS1 WDR3 MTUS1 DCAF16 PLEKHN1 PDCD11 UBA2 FBRSL1 ZNF639 CABYR PLAC1
FRMD4B RASSF1 MTCL1 SLC38A5 CKMT1A SUGCT KLHDC7B CDCA3 PALS2 SOX9 AURKB EWSR1 NME4 MDN1 FAM135A ZP3 RACK1 MARS1 ACSS1 ZFP91 NOP56 RNF144B CD36 INPP5J DSG3
RIPOR1 KNL1 IQGAP3 DHDDS ZNF718 ADAMTS6 ADGRF1 REXO5 NOL10 GSTO2 CHAC1 ST6GALNAC5 ZFAND1 TAS2R4 PLBD1 CNTNAP4 GPR176 ADM2 GLUL ZFP36L1 CNOT2 GLS2 CTSC PFKFB1 DESI2
MBNL3 CLMP BTG1 MTA1 GOLGA6L9 KIF20B MMP10 SEMA4A MLH3 U2SURP CCDC144A AMER1 MUS81 KLF3 SF3B3 STK38L RALGDS ZNF736 ZNF503 NT5DC2 IQCF3 EPRS1 AARS1 SH3BP2 RPL5
ULBP3 EMP3 NPIPB3 ZMYM1 HNRNPDL NUDT3 EIF4EBP3 FOXRED1 AK2 RPL4 EVPLL GABRQ EML3 EHBP1 AQP3 CALD1 THEM4 PALB2 ZFP36L2 VTCN1 G0S2 PRELID3B IL33 MAP3K7CL NCR3LG1
YARS1 UTP4 ZNF587 RIC3 PLK1 MMP9 ZNF621 VLDLR SLURP2 GNL3 MMP12 FILIP1L CSE1L KIF13A TUBGCP3 ARHGEF9 SLC25A21 NLRP1 SLC31A1 SLC16A9 XPO5 ELL2 CYGB STMN1 CALML3
RAPGEF3 BAG2 ZNF532 AIMP2 ROBO4 IL1B PLK2 NIFK PROSER2 DNAJC5 TBL1XR1 SMARCC1 HERC3 CCNA2 PPIH TIMM10B ZNF644 MRTO4 GDPD2 FLYWCH1 CAPN12 WNK1 FERMT1 MMP3 TTPAL
TENM2 SARS1 PCBP4 STK36 NUP85 ZNF195 SLC10A5 PRMT1 GATAD2A ZNF860 MICALL1 PCDHB12 CDC20 AMPD3 PTGS2 CLEC1B KIF2C ALS2CL TNFSF4 WDR36 PRPF40A PSAT1 TRIP13 CDHR1 SLC2A1
SOWAHC H4C15 KPNA2 TMEM237 LARP1 BAMBI RPS10 BCAT1 SLC3A2 TRUB1 DHODH SLC38A1 JARID2 COL12A1 PNPO ITPRID2 TOB1 EIF2S3 ARHGEF2 DOCK6 FMO4 SYBU CD320 PTCD3 LPXN
ANKRD11 NUP50 ZGLP1 CDCA2 LGALSL CKMT1B EEF1B2 KRT75 LIMK2 AMIGO2 CETP BCL11B CCNT2 HPS4 SNAPC4 ADAT2 BTG2 C12orf71 SUMO2 VSIG2 GJA5 TRMU YDJC CDK6 PTPRK
GASK1B KRT14 SLC30A1 METTL8 NEK7 SLC39A6 LRP11 NOP2 MOG SMAGP CANX ST3GAL3 ANKRD18A DDIT4 NHP2 CES2 EIF4A2 PPP1R14A ACOD1 CKS1B RRP1B FSCN1 MRPL42 GEMIN5 TMEM154
CCDC85C DDIT3 THRAP3 INHBA DHRS12 KCNJ4 SPINK5 AURKA P2RX5 PISD LAG3 SLC6A15 HDAC9 GNL3L MOB3B USP48 SLTM MYC KCNQ3 DHX15 SERBP1 KIF18B RAPGEFL1 KLRG2 CSNK1A1
TNNC1 UAP1L1 RRAS2 PRMT8 AAAS POU3F1 DDX28 KCNQ5 MKI67 VSNL1 SLC20A2 SIN3B SLC30A7 NPR2 CDK4 SRRM2 GNE NME2 COLEC11 RNF41 CCNB1 GAN IRF6 TNFSF18 FAR1
RNASEH2A IL1RAP SIGMAR1 RNF138 SPPL3 C12orf75 NEFL ZNF587B PALLD TASOR2 WDR75 IARS1 SLC25A36 ADAP2 SEMA5B HYCC2 BTG3 USP54 RBM33 FABP5 NETO2 CITED4 KRT34 ACKR3 ASMTL
RTKN2 CC2D2A CGREF1 RPL7L1 NDC80 ZDHHC6 PAPPA2 CA12 WDHD1 COASY ASPM B4GALT4 SPRR1A BOP1 WASF1 STOM XRCC5 RND3 PDGFB ENO1 ITPRIP LOC102724428 ARHGAP26 BICRAL ZZZ3
ADISSP SLC25A48 SCO2 HNRNPAB RPGR TNFRSF14 RCC2 NPIPB11 ZMYM2 PRR5L PFKM STC2 GDNF RPS24 MACC1 FUOM GPX7 PALMD AKIRIN2 MDM2 NOL8 CUL9 NYNRIN IER5L LPCAT4
ABCC4 FMNL3 SRRM3 TRPC6 TSC22D3 RPL29 TMEM33 MPV17L PCLO RAET1G ZNF484 ZNF395 PHLDA1 NME1 CLDN1 HOXD11 FSTL4 DSC3 ARL4D SSH1 CSK CACNB2 NPL LRRC8A F3
TMEM81 ACADM CKAP4 DLG1 POLH RNF141 TGFBI UPP1 VARS1 DLGAP5 RSL1D1 FASTKD2 GTF2IRD1 WDR27 GSDMC LRFN4 FANCM OSBPL10 TMCO6 ANKUB1 ANO1 C1QTNF6 CFAP251 KAT14 MAP4K2
MARCKSL1 ZFAND2A PDGFRB SPAG5 GPR68 CCDC187 PRMT3 FABP3 DSCAM NLRP4 PHYKPL GFUS ZNF770 PYGB COL6A3 THOC2 NPIPB5 RHBDD1

Gene set: GSE217552 3 V 2 FISETIN HUMAN
Study: GSE217552
